Set: ERK5-IN-2_LOX-IMVI
Species: Homo sapiens
Database: Harmonizome dataset Tahoe Therapeutics Tahoe 100M Perturbation Atlas
Description: ERK5-IN-2 perturbation in LOX-IMVI cell line (Tahoe Therapeutics)
Set type: drug perturbation
Association: gene-drug perturbation associations by differential expression of gene following drug perturbation
Measurement: gene expression by RNA-seq

Increased expression (100):
EEF2, VIM, GAPDH, EFNA5, EXT1, HSP90AA1, HSP90AB1, ASPH, DTNA, LDHA, TRIO, EEF1A1, RUNX1, PBX3, NALF1, AKAP12, RPS6, SAMD4A, FLNA, GPC6, HIVEP2, HSPA8, PGK1, RPL23, DYNC1H1,
DST, NPM1, TEAD1, PPP1R15A, P4HA1, MYO10, PKM, RPS3, MYH9, RPS12, EEF1G, PCBP2, PTPRG, HSP90B1, PRKCE, MSN, MCL1, LIMCH1, MACF1, ACTG1, NDRG1, CRIM1, CD44, IGF2BP2, MARCHF4,
TPT1, ABL2, PABPC1, KIAA1549L, ENO1, TPM3, RPL12, PRKG1, NEDD4L, ANXA2, CDK6, NAP1L1, NAV1, IMMP2L, EPB41L2, LPP, FTL, HNRNPA2B1, EIF4B, GBE1, CALD1, RPS17, SIPA1L3, MGAT5, RPL13A,
CDH13, PTMA, RPL7, RPS8, ITGA6, RPS18, EIF4G2, HSPD1, ASAP1, AGAP1, RPL21, KCNMA1, RPL37A, ZSWIM6, SLC2A3, KTN1, RPS2, PLEC, SPATS2L, PTK2, ATXN1, PRKDC, SERPINE1, JUN, RPL4

Decreased expression (100):
- CDK17 (cyclin dependent kinase 17)
- KDM3A (lysine demethylase 3A)
- NAMPT (nicotinamide phosphoribosyltransferase)
- SMURF2 (SMAD specific E3 ubiquitin protein ligase 2)
- MDM2 (MDM2 proto-oncogene)
- RBM39 (RNA binding motif protein 39)
- WSB1 (WD repeat and SOCS box containing 1)
- ENKUR (enkurin, TRPC channel interacting protein)
- WDR43 (WD repeat domain 43)
- PNISR (PNN interacting serine and arginine rich protein)
- VCL (vinculin)
- RAD21 (RAD21 cohesin complex component)
- UGCG (UDP-glucose ceramide glucosyltransferase)
- PAN3 (poly(A) specific ribonuclease subunit PAN3)
- KYNU (kynureninase)
- PTCHD4 (patched domain containing 4)
- H1-0 (H1.0 linker histone)
- ZNF292 (zinc finger protein 292)
- TEX10 (testis expressed 10)
- KHDRBS1 (KH RNA binding domain containing, signal transduction associated 1)
- CFAP251 (cilia and flagella associated protein 251)
- ADAM19 (ADAM metallopeptidase domain 19)
- RBM25 (RNA binding motif protein 25)
- TAF1D (TATA-box binding protein associated factor, RNA polymerase I subunit D)
- IFI16 (interferon gamma inducible protein 16)
- RAB3GAP1 (RAB3 GTPase activating protein catalytic subunit 1)
- GNAS (GNAS complex locus)
- BRWD1 (bromodomain and WD repeat domain containing 1)
- MARCHF6 (membrane associated ring-CH-type finger 6)
- HAS2 (hyaluronan synthase 2)
- RHEB (Ras homolog, mTORC1 binding)
- HP1BP3 (heterochromatin protein 1 binding protein 3)
- YBX3 (Y-box binding protein 3)
- RAB1A (RAB1A, member RAS oncogene family)
- MAP3K2 (mitogen-activated protein kinase kinase kinase 2)
- CNOT2 (CCR4-NOT transcription complex subunit 2)
- SREK1 (splicing regulatory glutamic acid and lysine rich protein 1)
- WTAP (WT1 associated protein)
- MON2 (MON2 regulator of endosome-to-Golgi trafficking)
- CAPZA1 (capping actin protein of muscle Z-line subunit alpha 1)
- SLC25A36 (solute carrier family 25 member 36)
- ZMYM2 (zinc finger MYM-type containing 2)
- VAPA (VAMP associated protein A)
- RIGI (RNA sensor RIG-I)
- STRN3 (striatin 3)
- GLMN (glomulin)
- PCNX4 (pecanex 4)
- ZC3H15 (zinc finger CCCH-type containing 15)
- MT1X (metallothionein 1X)
- OGA (O-GlcNAcase)
- MARCKS (myristoylated alanine rich protein kinase C substrate)
- GPATCH8 (G-patch domain containing 8)
- WDR45B (WD repeat domain 45B)
- UBR5 (ubiquitin protein ligase E3 component n-recognin 5)
- HDAC3 (histone deacetylase 3)
- GPCPD1 (glycerophosphocholine phosphodiesterase 1)
- CUL3 (cullin 3)
- ZFAND6 (zinc finger AN1-type containing 6)
- NOP58 (NOP58 ribonucleoprotein)
- KDM5B (lysine demethylase 5B)
- ZNF654 (zinc finger protein 654)
- RPL6 (ribosomal protein L6)
- GOSR1 (golgi SNAP receptor complex member 1)
- BTG3 (BTG anti-proliferation factor 3)
- THOC2 (THO complex subunit 2)
- STK17A (serine/threonine kinase 17a)
- FOXJ3 (forkhead box J3)
- TBC1D15 (TBC1 domain family member 15)
- RNF145 (ring finger protein 145)
- TTK (TTK protein kinase)
- PATL1 (PAT1 homolog 1, processing body mRNA decay factor)
- USP15 (ubiquitin specific peptidase 15)
- ABI1 (abl interactor 1)
- IP6K1 (inositol hexakisphosphate kinase 1)
- HIF1A (hypoxia inducible factor 1 subunit alpha)
- PLAG1 (PLAG1 zinc finger)
- FBXL20 (F-box and leucine rich repeat protein 20)
- PUM2 (pumilio RNA binding family member 2)
- KDM5A (lysine demethylase 5A)
- ALPK2 (alpha kinase 2)
- EED (embryonic ectoderm development)
- SETD5 (SET domain containing 5)
- ATXN3 (ataxin 3)
- QKI (QKI, KH domain containing RNA binding)
- EZH1 (enhancer of zeste 1 polycomb repressive complex 2 subunit)
- G2E3 (G2/M-phase specific E3 ubiquitin protein ligase)
- BRD8 (bromodomain containing 8)
- SCAF4 (SR-related CTD associated factor 4)
- AEBP2 (AE binding protein 2)
- NLRP1 (NLR family pyrin domain containing 1)
- CHD1 (chromodomain helicase DNA binding protein 1)
- NFKBIZ (NFKB inhibitor zeta)
- FUBP3 (far upstream element binding protein 3)
- HBP1 (HMG-box transcription factor 1)
- MIS18BP1 (MIS18 binding protein 1)
- LRRFIP2 (LRR binding FLII interacting protein 2)
- TENT2 (terminal nucleotidyltransferase 2)
- MAP3K7CL (MAP3K7 C-terminal like)
- TLK2 (tousled like kinase 2)
- RANBP9 (RAN binding protein 9)
